tolmetin
Homo sapiens, DSigDB

Evidence: expression signature from Connectivity Map microarrays

Down in HL60 cells (3):
- NPM3 (nucleophosmin/nucleoplasmin 3)
- RPL37A (ribosomal protein L37a)
- RPS11 (ribosomal protein S11)

Up in HL60 cells (5):
- HIPK3 (homeodomain interacting protein kinase 3)
- MAT2A (methionine adenosyltransferase 2A)
- PRKAR1A (protein kinase cAMP-dependent type I regulatory subunit alpha)
- PTP4A1 (protein tyrosine phosphatase 4A1)
- TBL1XR1 (TBL1X/Y related 1)

Up in PC3 cells (2):
- CXCL8 (C-X-C motif chemokine ligand 8)
- PTGS2 (prostaglandin-endoperoxide synthase 2)
